Organism: Homo sapiens
Source: Harmonizome dataset NIBR DRUG-seq U2OS MoA Box Gene Expression Profiles
Set type: drug perturbation
Association: gene-drug perturbation associations by differential expression of gene following drug perturbation
Measurement: gene expression by RNA-seq

Increased expression (61):
SCD, RPLP2, RPS14, RPL37A, C19orf33, RPL13A, RPL31, RPS27, RPS15, RPL36, RPS18, ROMO1, RPL37, FAU, RPL18A, SSR4, RPS15A, RPS5, RPS21, RPL28, FDFT1, SH3D19, TMSB10, SCAND1, FTL,
MZT2B, VPS28, BLVRB, RPLP1, RPS29, UBA52, RPS3, YIF1A, PPDPF, RPL18, BUD31, GAPDH, CRYAB, TSTD1, COX6B1, RPL38, RPL35A, MFGE8, APRT, PSMB6, EIF4EBP1, TNNI3, NUPR1, RPL35, KRT17,
UBB, MDK, KRT8, ERG28, PYCR1, CCNI, TIMP1, LGALS1, CST3, ELOB, NDUFC2

Decreased expression (12):
PPP3CA, CDK7, DHRS2, ACTG1, POTEF, MCM3, MBD1, EIF4G2, UBE2Q1, CIAO2A, RRP1B, HNRNPD

Gene set: AB-32-QZ50_10uM
Dose=10uM (Novartis)
